Silenced gene: H2AC25
Species: Homo sapiens
Database: CM4AI KOLF21J CRISPRi Gene Perturbation Atlas, Harmonizome

Up-regulated genes (198):
ORM1, CARD18, OCSTAMP, WNT9B, PRR20G, CACNG2, LRRC43, CNGB3, DEFA5, IL1R1, TNS4, ADORA1, TNFSF10, RIPPLY2, TRIM28, SPDYA, TARDBP, PIWIL1, SRL, SPATS1, GNMT, OR56A3, WDR49, GPRC5A, KRT222,
CATSPERG, IL2RB, GH1, FTL, NXNL1, C5AR2, CAPN13, TEX26, ADGRG7, MFSD2B, CFAP206, ATIC, H2BW1, S100A2, TPTE, OAZ3, SDR16C5, BAIAP3, SPOCK2, TMEM40, ELOVL2, CD38, MLANA, CABP5, FBRSL1,
CALM3, CD28, KLRK1, UCN, OPRL1, PIH1D2, IL22RA1, ABCG5, EPB41L2, POPDC2, ODAPH, ZRANB3, CLEC18B, MAG, RASAL3, UAP1L1, ITIH2, BMP5, FKBP1C, CD70, P2RY13, LRRIQ3, GOLGA8K, CHIT1, PAX2,
C17orf107, H3-3A, FAS, GLB1L2, BPIFB3, CPLX4, PCDHB13, FAM209A, IFIT1B, NDUFB2, IRX1, FGF17, OR14J1, EVA1A, RARRES2, PRRT2, UBAC2, PIK3C2G, SIGLEC15, TNFRSF13B, SGPP2, C1QTNF8, SLC39A12, SLC22A9, ZNF226,
NFYB, SPMIP7, HM13, OSBPL6, ANGPTL8, AKR7A2, GALNT11, FATE1, IER5L, ZNF445, GGT1, AOC1, ELOA2, TFEB, TLE7, FADS3, MGAM2, FBXO16, RBBP6, MUC17, ZEB2, PSKH2, MRPS34, TCN1, ARAP2,
LHX5, BICD2, EDAR, ATP5PD, FANCD2OS, GJC2, ZNF593OS, IL2RA, CNR2, TVP23C, RHEX, CYP4B1, MRPL18, CLEC4D, RPS6KB2, CAMK2A, CD300LF, TRIM6, FAM3C, HAO2, AQP7, RPL15, WDR87, SLC26A9, GPR180,
NUAK1, PNPLA1, STMND1, SLC22A7, DHRS9, RHAG, TTR, MFSD6L, ARX, CRYBB2, PFKP, MARCOL, FIGLA, SERTM2, DKK1, CXorf58, TGM3, CCL28, CYP26C1, ASCL2, CIMAP1D, TPRX1, RPSA, ETV3L, FSD1,
ZNF408, SLC25A45, PHOX2B, E2F8, ADGRF5, C10orf67, ZNF534, KCNF1, F2, TCEA3, RGPD3, TEX101, STRAP, LGALS4, C1orf185, ELANE, GJB6, FAM90A1, WEE2, SMPX, TMEM71, LSM5, UPK3BL2
